# BRD-K94012289_OSI-027_HS578T_3_h_0.37_um

Organism: Homo sapiens
Source: Harmonizome dataset LINCS L1000 CMAP Signatures of Differentially Expressed Genes for Small Molecules
Set type: small molecule perturbation
Association: gene-small molecule associations by differential expression of gene following small molecule perturbation
Measurement: gene expression by L1000 assay

Increased expression (32):
- 1060P11.3
- ALB (albumin)
- C5AR1 (complement C5a receptor 1)
- COL5A1 (collagen type V alpha 1 chain)
- COL5A2 (collagen type V alpha 2 chain)
- CXCL10 (C-X-C motif chemokine ligand 10)
- DNAJC12 (DnaJ heat shock protein family (Hsp40) member C12)
- FZD7 (frizzled class receptor 7)
- HLA-DPA1 (major histocompatibility complex, class II, DP alpha 1)
- HLA-DQA1 (major histocompatibility complex, class II, DQ alpha 1)
- HOXC6 (homeobox C6)
- IGKC (immunoglobulin kappa constant)
- IGL (immunoglobulin lambda locus)
- KRT17 (keratin 17)
- LAMA3 (laminin subunit alpha 3)
- LAMB1 (laminin subunit beta 1)
- LEF1 (lymphoid enhancer binding factor 1)
- LIMA1 (LIM domain and actin binding 1)
- MFAP5 (microfibril associated protein 5)
- NELL2 (neural EGFL like 2)
- NPY1R (neuropeptide Y receptor Y1)
- NTRK2 (neurotrophic receptor tyrosine kinase 2)
- OAS1 (2'-5'-oligoadenylate synthetase 1)
- PAN2 (poly(A) specific ribonuclease subunit PAN2)
- RBP4 (retinol binding protein 4)
- RPL39L (ribosomal protein L39 like)
- S100A2 (S100 calcium binding protein A2)
- SERPINA1 (serpin family A member 1)
- SLC7A7 (solute carrier family 7 member 7)
- THBS1 (thrombospondin 1)
- TM4SF1 (transmembrane 4 L six family member 1)
- VCAN (versican)

Decreased expression (16):
- DDIT4 (DNA damage inducible transcript 4)
- DMD (dystrophin)
- HSPA1A (heat shock protein family A (Hsp70) member 1A)
- RRAGD (Ras related GTP binding D)
- ITM2C (integral membrane protein 2C)
- SATB1 (SATB homeobox 1)
- PLAC8 (placenta associated 8)
- CHL1 (cell adhesion molecule L1 like)
- RRS1 (regulator of ribosome synthesis 1)
- GNAI1 (G protein subunit alpha i1)
- ADGRL2 (adhesion G protein-coupled receptor L2)
- TXN (thioredoxin)
- S100P (S100 calcium binding protein P)
- TM9SF3 (transmembrane 9 superfamily member 3)
- ENPP2 (ectonucleotide pyrophosphatase/phosphodiesterase 2)
- IL6R (interleukin 6 receptor)
